Organism: Mus musculus
Source: Enrichr library RNAseq Automatic GEO Signatures Mouse
Set type: genes differentially expressed between conditions of a GEO RNA-seq study

Up-regulated or higher (250):
1700064H15Rik, 2210409E12Rik, 2810047C21Rik1, Aard, Abtb3, Acta1, Acta2, Adgra2, Aebp1, AIM1, Alyreffm13, Alyreffm14, Alyreffm15, Alyreffm16, Alyreffm17, Ankrd45, Anxa1, Anxa3, Anxa5, Ap3m2, Arl14epl, Arl4c, Atf3, Atxn1, Axl,
Basp1, Baz1a, BB287469, Bhlhe22, Bmp1, Bmp4, C77370, Ca2, Ca4, Calcoco2, Cald1, Ccn1, Ccn2, Ccn4, Ccnd2, Cdc42ep1, Cdh2, Cdkn2b, Cilp2, Cited2, Clcn5, Clmp, Cntfr, Col16a1, Col1a1,
Col1a2, Col4a5, Col6a3, Colgalt2, Cphx1, Cpm, Creb3l1, Cryab, Csf1, Ctnnal1, Ddc, Ddr2, Ddx43, Dennd2b, Dio3, Dmrt3, Dnah12, Dok2, Dsc2, Dusp14, Ecm1, Edn1, Efhc2, Eif1ad6, Eif1ad7,
Eif4a-ps4, Elobl, En1, Ephx2, Eps8, Errfi1, Esx1, Ets1, F3, Fhl1, Flnc, Fmr1nb, Folr1, Fosl2, Foxj2, Fst, Fzd6, Gata3, Gata4, Gm10163, Gm10241, Gm10359, Gm12112, Gm12671, GM13225,
Gm13230, Gm13237, Gm13238, Gm13241, GM21293, Gm2606, Gm3752, Gm44126, Gm4971, Gm5884, Gm9892, Gpa33, Grb10, Gsn, Gsto2, Gsx1, Gys1, H2ac1, Hand1, Hapln4, Heph, Hlx, Hmga2, Hoxa1, Hspa1b,
Id1, Igf2, Igfbp3, Ildr2, Itga3, Josd1-ps, Kirrel1, Klhdc8a, Klhl13, Krt18, Krt8, Lama3, Lamc2, Lgals1, Lgals3, Loxl4, Lpar1, Ltb, Mael, Map3k5, Marveld1, Mlph, Mmgt2, Mmp14, Mrc2,
Mxra8, Myadm, Myh7, Nmi, Myof, Mypn, Nab2, Nabp2, Nbea, Nefm, Neto2, Nlrp4c, Nt5e, Olig2, Id3, Osbpl5, Pappa, Parm1, Parva, Pasd1, Pcsk1, Phldb2, Pigl, Piwil2, Pkdcc,
Plcb4, Pramel46, Prrx2, Prss23, Prss35, Ptprg, Pwwp4a, Pmp22, Rab29, Rbm43, Rex2, Rragd, Sall2, Sall3, Samd4, Sema7a, Serpinb9, Serpine1, Serpinf1, Sfn, She, Six1, Slc16a2, Slc7a3, Smoc1,
Sox21, Sox6, Ssbp3, Stau2, Steap3, Styxl2, Sulf1, Syce1, Taf7l, Tagln, Tbx3, Tcstv5a, Tenm4, Tex11, Tex15, Tgfb1i1, Thbs1, Timm8a2, Tinagl1, Tmcc3, Tmem164, Tmem72, Tnc, Tpm1, Ttc39c,
Tuba3a, Ube2e3, Ube2l6, Usp17lb, Usp17le, Usp26, Vgf, Vim, Vmn1r-ps32, Vwa3b, Wdr45, Wls, Wnt4, Xlr3b, Xlr4b, Zcwpw1, Zfp229, Zfp534, Zfp600, Zfp980, Zfp985, Zfp989, Zfp992, Zic2, Zscan4f

Down-regulated or lower (250):
Frs3, Aifm3, Msmp, Crip1, Fgg, Pcdhga4, Pif1, Dnah10, Prss50, Mfng, Dpep3, Gm5903, Ctcfl, Pltp, Evc, Crybb3, Mt3, Ndufaf3, Slc25a36, Pgap4, Pcdhga1, Fabp3, Comtd1, Neurod1, Pdk1,
Trib2, Gstm3, Mt1, H2bc27, Hes6, Apoe, Pipox, Trpm1, Smagp, H1f10, Sptbn5, Arhgap9, Aldh9a1, Pigyl, Gm10132, Got1l1, Myb, Lipg, Ifi30, Fam241b, Acan, Cox6b2, Fdps, Nags, Irf8,
Acot1, Dnah8, Tagln3, CR974586.6, Ifit2, Mrpl23, Coq8a, Rhox7a, Insig1, Prss41, H4c9, Pcdhga7, Gstm6, Gm10175, Hpn, Anxa11, Insm1, Ninj1, Slc50a1, Hs1bp3, Man2b2, Gprasp2, Ccdc40, Pmvk, Tmem106c,
Dnajc22, B4gat1, Atp1a2, Krtcap2, Fam199x, Peg12, Ubqln4, Acot5, Bak1, H2ac21, Cox7a1, Myh13, Scrn2, Lrrc28, Micall2, Abcg1, Myo7a, Akr7a5, Ly6e, Tcea3, Zglp1, Thy1, Fthl17f, Gm2974, Marchf11,
Coxfa4l2, Bcl11b, Stoml1, Pcdhga3, Mob3b, D630023F18Rik, Dhrs7, Lnx1, Tdrd12, Patl2, Pold2, Rpl9-ps6, Arrdc2, Them6, Trim34a, Pstk, Cldn4, Trh, Apod, Nrarp, B4galnt1, Timp2, Gaa, Bcas1, Bmyc,
Mgst3, Cpt1a, H2bc26, H4c16, Mgat5b, Fxyd6, Lypd2, Fthl17c, Acsl6, Kcnip2, Gm3336, Ly6g6e, Tnnt1, Zfp677, Doc2a, Card19, Arhgap30, Zfp764, Myh3, Pcdhgb2, Shisa8, Aldoc, Ubb-ps, Cphx1, Arrdc4,
Gm5617, Myl3, Mpnd, Mrm1, Dtd1, Trp53i11, BC026585, Mcam, Igsf8, Phlda3, Tafa4, H2ac7, Ndrg2, S100a1, Lgals3bp, Tjp3, Foxn4, Zfp786, C1qtnf1, Nkd2, Sgk2, Ddah2, Bola3, Eef2k, Mrpl23-ps1,
RP23-74O12.8, Ext2, Mapkapk3, Bmp7, Cntd1, Echdc2, Gpx2, Dmrtc2, Plpp3, Rad51d, Nnt, Arc, Adprs, Cemip2, Misp3, Pfkl, Rgcc, Ly6k, Cdkn1a, Tmem51, Txnip, Synm, Zfp54, Blvrb, Rab3il1,
Smim45, C130074G19Rik, Epdr1, Pcdhga2, Pimreg, Tcp11, Clmb, R3hcc1, Gcdh, Pkn3, Tspo2, Gm10039, Adss1, Pald1, Cc2d2a, Pik3ip1, Pcdhga5, Dnai2, Sap25, Prmt8, Espn, Rhox7b, Slc48a1, Dusp12, Gm10179,
Mipep, Sult6b1, Gm44544, Ptp4a3, Dnaaf3, Tnfrsf1b, Ppp5c, Lrrc31, Prph, Matn2, Cotl1, Chkb, Pgc, Fam131c, Acss1, Ldhb, Atp1a3, Gna14, Plekhd1, Tdgf1-ps1, Slco4a1, Ppm1j, Apoc1, Slc11a1, Fthl17b

Gene list: Region Ctcf Looping Organization GSE123636 1
Study: GSE123636
